# CPC013 HT29 6H-BRD-U44700465-10.0

Organism: Homo sapiens
Source: Enrichr library LINCS L1000 Chem Pert
Set type: genes differentially expressed after treatment with a drug or compound
Resource: https://clue.io/

Up-regulated or higher (33):
- ACTB (actin beta)
- ADAP1 (ArfGAP with dual PH domains 1)
- APEH (acylaminoacyl-peptide hydrolase)
- C5 (complement C5)
- CAPN1 (calpain 1)
- CAPN10 (calpain 10)
- CASKIN2 (CASK interacting protein 2)
- CCNA2 (cyclin A2)
- CEP97 (centrosomal protein 97)
- CRYZ (crystallin zeta)
- CYP1A2 (cytochrome P450 family 1 subfamily A member 2)
- EIF4G3 (eukaryotic translation initiation factor 4 gamma 3)
- ELP4 (elongator acetyltransferase complex subunit 4)
- FBLN2 (fibulin 2)
- FRS2 (fibroblast growth factor receptor substrate 2)
- HNRNPH2 (heterogeneous nuclear ribonucleoprotein H2)
- IDUA (alpha-L-iduronidase)
- ITGB5 (integrin subunit beta 5)
- L1CAM (L1 cell adhesion molecule)
- MRPL12 (mitochondrial ribosomal protein L12)
- OPRM1 (opioid receptor mu 1)
- OXA1L (OXA1L mitochondrial inner membrane insertase)
- OXSM (3-oxoacyl-ACP synthase, mitochondrial)
- PKP3 (plakophilin 3)
- PLCB3 (phospholipase C beta 3)
- PLEKHH3 (pleckstrin homology, MyTH4 and FERM domain containing H3)
- PTGDR (prostaglandin D2 receptor)
- SLC26A1 (solute carrier family 26 member 1)
- SPAG7 (sperm associated antigen 7)
- TCP11L1 (t-complex 11 like 1)
- TMT1A (thiol methyltransferase 1A)
- TSKU (tsukushi, small leucine rich proteoglycan)
- VAV3 (vav guanine nucleotide exchange factor 3)

Down-regulated or lower (18):
ASMT, AURKA, BDH2, CCR1, COBLL1, COL6A1, CPNE6, FHL1, FKBP4, GLYR1, HUNK, KLHL21, LPGAT1, MTCL1, NCK2, RFC2, SH3BP5, TNIP1
